Organism: Homo sapiens
Source: KnockTF
Method: differential expression after knockdown or knockout of a transcription factor or cofactor; direction is not given

Most changed genes, in the source's order (500):
MIR516A2, MIR450A1, MIR569, MIR124-3, MIR1252, MIR522, MIR567, MIR4266, MIR106A, MIR516A1, MIR19B2, IGFBP3, CCDC141, MIR526A1, MIR208B, MIR4251, MIR4318, MIR3912, NMI, STEAP4, PIK3AP1, TACSTD2, THRSP, GNMT, GRPR,
ARHGAP28, SNAI2, TM4SF1, MIR3612, MARK1, CFHR2, C9orf152, CSRP2, ADAM7, PEBP4, C1orf116, TM4SF20, MIR634, PGC, SOX5, DPP4, CCDC83, MIR3908, ARHGAP15, FASN, POU3F3, MIR3921, MGLL, MAF, MIR518F,
FGL1, ZNF99, RAET1L, MIR376B, MAP1B, STC1, ACSM1, TNS4, PWWP3B, CXXC4, TM4SF18, GP2, TRPS1, MIR548F3, MIR15A, KLK3, MIR519C, MIR556, GREB1, GPR162, INSIG1, DDC, SYTL2, RBM24, MIR944,
TRIM2, DLEU2, RUNX1, KLK2, MIR525, GRB10, PXDN, ZP1, CEACAM6, ORM2, LIFR, MALT1, MIR889, MBOAT2, RIN2, ELOVL4, PGLYRP2, MIR3668, MIR125B1, DHCR24, SYCN, GCG, FOXG1, CA9, KCNRG,
NDRG1, TNP2, ACSL3, MT1G, MIR3938, SLED1, ZNF385B, IGF2BP1, CATSPERB, PTBP2, PLXDC2, GHRHR, CAMK2N1, TWIST1, CFAP276, RIT2, ADCYAP1, BCL11A, FADS2, MIR520C, EPB41L2, IQGAP2, DUSP4, REPS2, MIR3169,
MATN2, ABHD2, MIR221, IRS2, DSEL, RRAS, ACCS, RBM11, CHGA, MIR450A2, EGFR, MIR410, FPR3, PLP2, POU4F2, BSG, CAPN13, MIR3920, RIMS2, MIR523, DOCK3, CADM2, MYO1A, DDIT3, EML6,
LUZP2, AGR2, HOMER2, LDHAL6B, STK39, PRR11, SPRY4, STAC3, MIR183, DHRS3, ENPP3, MIR1258, FBXL21P, TSKU, NMB, CENPV, MIR568, MIR548G, ACSL1, RASGRF1, MIR1827, PHYHIPL, CPM, SPDEF, MIR489,
PAMR1, LRAT, OSMR, IGF1R, F2RL1, LONRF1, NPR3, TCIM, MIR524, SAT1, RYR3, SPAG17, CCDC152, DBNDD1, GM2A, F2R, MT3, MIR154, PCP4L1, SESN2, SCG3, PDZK1IP1, EMP2, SP100, WWTR1,
TIGD6, XCL1, EDA2R, EGF, GSN, ARHGEF6, EPB41L4A, WDR17, TIMP1, HOXC10, UST, MFGE8, THBS2, MIR620, NCOA7, ZNF572, BMERB1, MIR320D1, PSCA, FRAS1, CENPN, SPDYE4, SCD, SCD5, MATK,
CPNE4, KIF5A, ZNF596, CLDN8, AGTRAP, DPPA2, SMS, PRLR, TPTE, CCDC62, STAMBPL1, CDCA7L, LIMS3-LOC440895, SYT14, CYSLTR2, DGCR5, TMCC3, EPS8L1, BCAS1, NOVA1, BEST2, TTK, PCDH8, MIR518A1, GINS1,
DUSP19, GPC3, MIR3685, MEF2C, MOGAT2, FSTL1, LINC02381, FA2H, CSRNP2, SHROOM2, CDHR3, MAP2K6, TSPAN6, POPDC1, S100A4, ATL1, NRP1, CYTH3, LYNX1, GALNTL6, NOSTRIN, VSIG10L, SPATA31G1, C12orf56, LCP1,
LPAR3, CTRC, ANGPT2, HMMR, FAT1, PLEK2, NRCAM, PTTG1, NELL2, SV2A, LPL, CRYBG1, SFN, MIR1276, DCAF12L2, LPCAT1, CHST13, PAK3, SATB1, METTL9, TRAM2, RFK, RELN, MAPK13, EFS,
JPH3, ALOX15, RDH16, RASSF3, MIR135A2, SLC25A2, VIM, EPB41L1, IGF2BP2, CDC20, LRRC26, CFAP20DC, PEAK1, PDLIM5, KIF14, USP51, MIR663B, IFITM1, GPR160, TPPP3, NPY1R, NGEF, MAOB, MT1A, EFCAB6,
RDM1, MIR1279, ACOT1, PPARA, ETNK2, MIR577, CSMD3, FBXL13, PPY, NPNT, CHMP4A, ELOVL5, MIR3689B, CYB5R3, MIR3646, EPS8, MEAF6, TLL1, ZNF727, LDLRAD3, PLSCR1, CYS1, PEX5L, LDLR, MAP1LC3A,
CANT1, LOC730101, SURF4, BHMT2, DIPK2A, RANBP3L, LITAF, ACACA, ETV5, TOX3, EPHA7, DNAI4, SMYD2, ZNF540, AK7, CSAD, SYTL4, TPD52, EFHC2, INCENP, SANBR, SLPI, NRXN1, CRIP2, RXFP2,
LRIG1, PRR15L, CDCA8, ACSM3, PLAC8L1, NUDT8, TMEM106A, NUDT12, KRTAP4-12, CPNE8, NUDT4, MIR519E, DUOX2, TP53I11, MAP3K20, LRRK2, APOF, ANKRD30A, ANKRD1, BCKDK, TNS1, RGL1, DNASE2B, ERGIC1, CCL11,
SHMT1, SOX9, CDX4, ZNF792, CA8, DDIT4L, TNC, MPZL3, TMEFF2, SIRT4, MIR29B1, FIGN, PCDH19, PLSCR4, BNIP3, MTMR2, GTSE1, CEACAM5, PRKD3, DEPDC1B, ZNF251, TGIF1, BACE2, MIR4320, CEP55,
GSTM5, HGF, ETV1, CHN1, AOX1, CCDC89, DRC2, CBLL2, N4BP2L1, GPR19, CTSK, LMO7, ZNF789, PCA3, EDN1, RNF144B, CXCL13, PCDH20, ACE2, DUSP6, AVPR1A, CXADRP2, GMPPB, ACLY, BANK1,
GPR37, ZNF394, HIRIP3, PDE9A, F2RL2, AVIL, SEC61A2, TRIP10, CADPS2, PTGFR, IL26, CENPA, CDIPT, MERTK, INAVA, TTN, PGK1, AKAP12, LCMT1, PEAR1, IL1RAPL2, RPRML, SREBF1, TSPAN1, PTBP1,
E2F1, MIR548B, ANKRD36B, TTC39A, MCC, UPK1A, MPZL2, FKBP5, RACGAP1, TMEM53, FZD5, MIR3201, C1orf21, TEKT5, ADAM28, TET1, MIR3943, SNAR-G1, DGAT2L6, DPRX, IQCJ, MIR548F1, RIMS1, HS3ST3B1, MIR10B

Perturbed factor: AR (DataSet_01_278)
